# NFE2L2 KO MOUSE GSE18344 CREEDSID GENE 1260 UP

Organism: Mus musculus (genes given as human orthologs)
Source: ChEA3 benchmark signatures
Content: genes that go up after a single transcription factor is knocked out, knocked down or overexpressed (GEO study)

Genes (78):
- A2M (alpha-2-macroglobulin)
- AASDH (aminoadipate-semialdehyde dehydrogenase)
- ADAMTS20 (ADAM metallopeptidase with thrombospondin type 1 motif 20)
- ADGRL3 (adhesion G protein-coupled receptor L3)
- ALAS2 (5'-aminolevulinate synthase 2)
- ANGPT1 (angiopoietin 1)
- ARSK (arylsulfatase family member K)
- BEX4 (brain expressed X-linked 4)
- CALCB (calcitonin related polypeptide beta)
- CCNB1IP1 (cyclin B1 interacting protein 1)
- CD207 (CD207 molecule)
- CD8B (CD8 subunit beta)
- CFI (complement factor I)
- CLEC1B (C-type lectin domain family 1 member B)
- CTHRC1 (collagen triple helix repeat containing 1)
- CTSE (cathepsin E)
- DCAF17 (DDB1 and CUL4 associated factor 17)
- DCUN1D4 (defective in cullin neddylation 1 domain containing 4)
- DENND2C (DENN domain containing 2C)
- DIS3 (DIS3 exosome endoribonuclease and 3'-5' exoribonuclease)
- ESM1 (endothelial cell specific molecule 1)
- EXD1 (exonuclease 3'-5' domain containing 1)
- FAM199X (family with sequence similarity 199, X-linked)
- FGF7 (fibroblast growth factor 7)
- FST (follistatin)
- GDPD3 (glycerophosphodiester phosphodiesterase domain containing 3)
- GJA5 (gap junction protein alpha 5)
- GOLM2 (golgi membrane protein 2)
- GOLT1B (golgi transport 1B)
- GPBP1L1 (GC-rich promoter binding protein 1 like 1)
- GPC3 (glypican 3)
- GPR34 (G protein-coupled receptor 34)
- GRP (gastrin releasing peptide)
- GULP1 (GULP PTB domain containing engulfment adaptor 1)
- H2BP2 (H2B histone pseudogene 2)
- HECW2 (HECT, C2 and WW domain containing E3 ubiquitin protein ligase 2)
- IL12B (interleukin 12B)
- ITGBL1 (integrin subunit beta like 1)
- ITM2A (integral membrane protein 2A)
- KBTBD4 (kelch repeat and BTB domain containing 4)
- LEPR (leptin receptor)
- MEIS2 (Meis homeobox 2)
- MME (membrane metalloendopeptidase)
- MMP13 (matrix metallopeptidase 13)
- NDEL1 (nudE neurodevelopment protein 1 like 1)
- OGN (osteoglycin)
- PCDHB3 (protocadherin beta 3)
- PDGFRA (platelet derived growth factor receptor alpha)
- PLA1A (phospholipase A1 member A)
- PLCXD3 (phosphatidylinositol specific phospholipase C X domain containing 3)
- POF1B (POF1B actin binding protein)
- PREX2 (phosphatidylinositol-3,4,5-trisphosphate dependent Rac exchange factor 2)
- PRKG2 (protein kinase cGMP-dependent 2)
- PRMT8 (protein arginine methyltransferase 8)
- PTPRR (protein tyrosine phosphatase receptor type R)
- PWWP3B (PWWP domain containing 3B)
- RAMP3 (receptor activity modifying protein 3)
- RASL11A (RAS like family 11 member A)
- RBM45 (RNA binding motif protein 45)
- RND3 (Rho family GTPase 3)
- SEMA3A (semaphorin 3A)
- SFXN4 (sideroflexin 4)
- SHISA2 (shisa family member 2)
- SNORD89 (small nucleolar RNA, C/D box 89)
- SPATA7 (spermatogenesis associated 7)
- TASP1 (taspase 1)
- TMEM71 (transmembrane protein 71)
- TOP2B (DNA topoisomerase II beta)
- TRIM17 (tripartite motif containing 17)
- TRIM5 (tripartite motif containing 5)
- TRMT61B (tRNA methyltransferase 61B)
- TSPAN3 (tetraspanin 3)
- TSPAN6 (tetraspanin 6)
- UBD (ubiquitin like modifier D)
- UBE2L6 (ubiquitin conjugating enzyme E2 L6)
- UCP1 (uncoupling protein 1)
- VGLL3 (vestigial like family member 3)
- VLDLR (very low density lipoprotein receptor)
